BRD-K06198550_-666_MCF7_24.0_h_10.0_um
Homo sapiens, Harmonizome dataset LINCS L1000 CMAP Signatures of Differentially Expressed Genes for Small Molecules

Set type: small molecule perturbation
Association: gene-small molecule associations by differential expression of gene following small molecule perturbation
Measurement: gene expression by L1000 assay

Increased expression (47):
- 1060P11.3
- AMIGO2 (adhesion molecule with Ig like domain 2)
- ARG2 (arginase 2)
- ASNS (asparagine synthetase (glutamine-hydrolyzing))
- ASS1 (argininosuccinate synthase 1)
- AXIN1 (axin 1)
- BEX1 (brain expressed X-linked 1)
- CBS (cystathionine beta-synthase)
- CD24 (CD24 molecule)
- CFD (complement factor D)
- CHAC1 (ChaC glutathione specific gamma-glutamylcyclotransferase 1)
- CLDN3 (claudin 3)
- CRABP2 (cellular retinoic acid binding protein 2)
- CTBP2 (C-terminal binding protein 2)
- CYP1B1 (cytochrome P450 family 1 subfamily B member 1)
- DDIT4 (DNA damage inducible transcript 4)
- FADS1 (fatty acid desaturase 1)
- FGFR2 (fibroblast growth factor receptor 2)
- GATA6 (GATA binding protein 6)
- GDF15 (growth differentiation factor 15)
- GJA1 (gap junction protein alpha 1)
- GSDMB (gasdermin B)
- GULP1 (GULP PTB domain containing engulfment adaptor 1)
- HMOX1 (heme oxygenase 1)
- IGFBP2 (insulin like growth factor binding protein 2)
- IGFBP5 (insulin like growth factor binding protein 5)
- ISYNA1 (inositol-3-phosphate synthase 1)
- KLF4 (KLF transcription factor 4)
- LGALS4 (galectin 4)
- LXN (latexin)
- MDK (midkine)
- PDZK1IP1 (PDZK1 interacting protein 1)
- PTGIS (prostaglandin I2 synthase)
- PYCARD (PYD and CARD domain containing)
- QPCT (glutaminyl-peptide cyclotransferase)
- RNASE1 (ribonuclease A family member 1, pancreatic)
- RPS6KA2 (ribosomal protein S6 kinase A2)
- SEZ6L2 (seizure related 6 homolog like 2)
- SLC25A6 (solute carrier family 25 member 6)
- SLC38A2 (solute carrier family 38 member 2)
- STC2 (stanniocalcin 2)
- TIMM9 (translocase of inner mitochondrial membrane 9)
- TRIM22 (tripartite motif containing 22)
- VAT1 (vesicle amine transport 1)
- VEGFA (vascular endothelial growth factor A)
- WARS1 (tryptophanyl-tRNA synthetase 1)
- ZNF217 (zinc finger protein 217)

Decreased expression (19):
- GGH (gamma-glutamyl hydrolase)
- TIMP3 (TIMP metallopeptidase inhibitor 3)
- IKZF1 (IKAROS family zinc finger 1)
- FOLR1 (folate receptor alpha)
- KIF14 (kinesin family member 14)
- H2AX (H2A.X variant histone)
- ZWILCH (zwilch kinetochore protein)
- GNAS (GNAS complex locus)
- CXCL8 (C-X-C motif chemokine ligand 8)
- ANGPT1 (angiopoietin 1)
- GRWD1 (glutamate rich WD repeat containing 1)
- PLOD2 (procollagen-lysine,2-oxoglutarate 5-dioxygenase 2)
- IGHM (immunoglobulin heavy constant mu)
- ODC1 (ornithine decarboxylase 1)
- AKR1B1 (aldo-keto reductase family 1 member B)
- CSRP2 (cysteine and glycine rich protein 2)
- FABP5 (fatty acid binding protein 5)
- RRS1 (regulator of ribosome synthesis 1)
- DHRS2 (dehydrogenase/reductase 2)
